Organism: Homo sapiens
Source: KEA3, L1000FWD kinase drug targets library
Content: genes that change under drugs that target the kinase (L1000)

Genes (456):
ABCG1, ABLIM1, ACADM, ACAT1, ACKR3, ACLY, ACOT9, ACP2, ADGRA3, ADGRG6, ADH5, ADIPOQ, ADO, ADSL, AGPAT5, AHSP, AK1, AKT3, ALB, ALDH1A1, ALDH7A1, AMIGO2, ANGPT1, ANGPTL2, ANKRD10,
ANKRD46, AP1S2, APOA1, APOB, APOLD1, AQP3, AREG, ARHGAP32, ARL4A, ARPC2, ATF3, ATP2B4, ATP6V1D, AUTS2, AVPI1, B4GALT6, B9D1, BAALC, BCL6, BEX3, BIK, BPHL, BTBD3, BTG2, C1R,
C1S, C3, C7, CADM1, CALML3, CALML5, CAPG, CAV2, CBR3, CCDC69, CCDC88A, CCN2, CCNB1IP1, CCNC, CCNE2, CD34, CD59, CD69, CD74, CD93, CDC34, CDC42, CDH11, CDH2, CDK6,
CDKN1C, CEACAM6, CFB, CHMP4A, CLCN3, CLDN1, CLDN4, CLEC10A, CLEC11A, CLEC2B, CLEC7A, CLGN, CNN1, COG7, COL1A2, COMP, COPS8, CPB1, CPM, CPS1, CPT1A, CREM, CRYM, CSRP2, CST3,
CTBP1, CTDSP2, CTSB, CTSK, CTTN, CXCL10, CXCL12, CXCL14, CXCL5, CXCL9, CYB561, CYLD, CYP1B1, CYP26B1, CYP4B1, CYTL1, DCN, DCUN1D4, DDX3Y, DECR1, DES, DLD, DLK1, DNAJB2, DNAJC12,
DOK5, DPYSL2, DSG1, DUSP6, EFNB2, EIF1AX, EIF1AY, EIF5, EMC2, ENO1, EPCAM, EPYC, EREG, ERG, ESR1, EXOC1, F2RL1, FABP4, FABP5, FAM107A, FAM13A, FAR2, FASTKD5, FBN1, FBXO11,
FBXO34, FCGBP, FGD6, FLG, FOLR1, FSCN1, FSD1, FXYD3, FZD6, GABARAPL1, GABRP, GAP43, GAS6, GCLC, GDF15, GIMAP6, GLRX, GNAS, GNG11, GNL3, GNPTAB, GRB14, GREB1, GRIA2, GSTA1,
GUCY1A1, GUCY1B1, GYPB, H2BC8, HAT1, HBD, HBE1, HBZ, HEBP2, HEXIM1, HGD, HMG20B, HOPX, HOXB2, HOXC6, HPCAL1, HPRT1, HSP90AA1, HSPA4L, HSPB8, HSPD1, IARS1, ICAM2, ID1, ID4,
IFI27, IFI44, IFI44L, IFI6, IFIT1, IGF1, IGFBP2, IGFBP5, IGKC, IGKV4-1, IL11RA, ITGB1BP1, JCHAIN, KCNK3, KCTD12, KLRB1, KRT1, KRT15, KRT17, KRT18, KRT19, KRT7, KRT8, LAMP3, LAP3,
LAPTM5, LCN2, LGALS2, LGALS3, LGALS3BP, LGALSL, LGR5, LPIN1, LUM, LYPLA1, MAB21L2, MAGEB2, MAOA, MAP7, MAPK1IP1L, MARCKS, MBOAT7, MCF2L, MCM4, MEIS2, MEIS3P1, MME, MMP7, MMP9, MOCOS,
MORC4, MPPED2, MREG, MRPL13, MS4A3, MSLN, MSMB, MT1F, MT1G, MT1H, MT1M, MT1X, MTUS1, MUC1, MYCN, MYO1B, MYOF, NDRG2, NEDD4L, NEFH, NET1, NFIB, NID1, NME1, NNMT,
NPRL2, NPY1R, NR4A2, NRIP1, NTS, NUCKS1, NUP85, OLFM4, OPN3, OSBPL10, OXA1L, P2RY14, P3H2, PACSIN3, PAICS, PAM, PARP2, PBK, PBX1, PBX3, PCDH9, PCK1, PCOLCE2, PCP4, PDE8B,
PDGFC, PDK4, PDZD2, PECAM1, PEG10, PELI1, PER3, PEX3, PGC, PGK1, PHACTR2, PHLDA1, PIK3R1, PKIA, PLAAT4, PLEKHM1, PLPPR4, PMM2, PNMA2, POSTN, PPIF, PPP2R3C, PRAME, PRDX4, PRG2,
PROM1, PRPS1, PRSS3, PSMC2, PSMD10, PSMG1, PTGDS, PTGER3, PTGES, PTN, PTPRN2, QPCT, RAI2, RAPGEF2, RBFOX2, RBM38, RBP1, REG1A, RERE, RET, RGL1, RGS13, RGS16, RGS3, RND3,
RPS5, RRS1, S100A6, S100A7, S100A9, SCG2, SCGB2A1, SCUBE2, SERPINA1, SERPINA3, SFRP1, SGCE, SGK1, SHB, SIAH2, SIDT2, SLC12A2, SLC25A32, SLC2A3, SLC2A5, SLC35F2, SLC39A8, SLC44A4, SLC6A14, SLC7A8,
SMAD1, SMC1A, SNRPA1, SNX7, SOAT1, SORBS2, SORD, SOX17, SOX9, SPARC, SPATS2L, SPINK1, SPINK2, SPINK5, SPRY2, SQLE, SRC, SRP72, SRSF6, STAT1, STAT6, STC2, STIMATE, STUB1, SUMO3,
TACC1, TACSTD2, TAGLN2, TBC1D31, TBL1X, TCN1, TDO2, TENT5C, TES, TESC, TFAP2B, TFPI, TFPI2, TFRC, TGFBI, TGFBR2, TGM2, THBS1, TIMP1, TKT, TLE5, TM4SF1, TNFRSF10B, TNNT1, TNS1,
TOP1, TPM2, TRAC, TRAPPC3, TSPAN3, TSPAN31, TUBB2A, TUBB2B, TWIST1, TXNIP, TYRP1, UBE2E3, UBE3B, UGCG, UPK1B, UQCRC2, VASH2, VPREB3, VTCN1, VWF, WFDC2, WNT5A, WSB1, WT1, ZC2HC1A,
ZFP36L1, ZIC1, ZMIZ1, ZNF423, ZNF444, ZNF516

Set: PTK2B CPC001 VCAP 6H:BRD-A36151937-001-01-2:10
